Gene set: SP1
Species: Homo sapiens
Database: Harmonizome dataset CM4AI KOLF21J CRISPRi Gene Perturbation Atlas
Description: Sp1 transcription factor. The protein encoded by this gene is a zinc finger transcription factor that binds to GC-rich motifs of many promoters. The encoded protein is involved in many cellular processes, including cell differentiation, cell growth, apoptosis, immune responses, response to DNA damage, and chromatin remodeling. Post-translational modifications such as phosphorylation, acetylation, glycosylation, and proteolytic processing significantly affect the activity of this protein, which can be an activator or a repressor. Three transcript variants encoding different isoforms have been found for this gene. [provided by RefSeq, Nov 2014] (NCBI Entrez Gene Database, 6667)
Set type: gene perturbation
Association: gene-gene perturbation associations by differential expression of gene A following perturbation of gene B
Measurement: gene expression by RNA-seq

Increased expression (236):
SLC5A9, AVPR1B, CD300LF, SCEL, DUSP9, RPL3L, THBD, TMEM156, XKR3, GABRA6, ADAM21, TACR2, OR2L2, MUC6, HAO2, IRX4, C8orf74, DRC1, DEPP1, TTLL13, ZNF593OS, TNFSF15, SPDYE4, OR10A6, FGF4,
SH2D6, KLRC1, DDN, NCF4, CNTNAP4, FGF9, SCN2B, SIGLECL1, SLC26A9, PARP3, HTR6, CES5A, LRRC55, PAX5, LGI1, PRSS36, ARHGAP36, WNT8B, CELA1, SPINK14, NOTUM, ADGB, FMN2, OR8S1, ARHGEF15,
MYOM2, SPACA3, RSPO3, FAM90A1, ATP2A1, MEIKIN, KLRC2, TEKTL1, ADGRG3, FRG2C, KRT86, FMO1, SLC1A7, PROZ, GC, C10orf53, GPR33, SQOR, ALPG, SPATA31H1, SPAAR, TRIM75, TMEM225B, MEIOSIN, TMEM270,
CCN5, LRTM3, GRAP, OR52E5, OR10AG1, TEX101, SNX20, TUBA3E, PCDHA2, SLC22A11, SLC22A10, ACR, SIX6, TMEM236, NPNT, DMBX1, FGFBP2, IL7R, OOSP1, BLNK, VCX3B, SPDYC, SH3TC1, IL4, TMPRSS11D,
DBX2, CLDN34, CDC20B, CSTA, KCNS1, AQP6, ARR3, C2orf66, SEBOX, ABTB1, OR56A3, MYF6, KIF4B, SLFN12L, TSPAN32, KLF2, HSF4, OR9Q1, HP, VAX2, SLC17A3, SPATA4, CPA4, SLC6A20, CD28,
ORM1, ROS1, NMBR, POU4F1, GAS2L2, SMPD1, TEX26, NTN5, DMRT1, POU2AF1, RSPH10B, FCN3, TEX19, P2RX3, KLK11, SLC31A2, TBX1, EPHA5, TMEM255A, IRX1, OR10G3, EPO, CLCA1, CHRDL2, PRAP1,
FOXG1, SERPINC1, SLX1A, GH2, SHISA3, ANXA8, LHB, CYP3A43, LAMP5, ADGRF5, TBC1D21, MAEL, PLGLB2, NUTM2A, WFDC11, GRAP2, TEX35, EPX, GPR12, SMPD3, SLC5A8, CD86, TTPA, ANXA11, CEBPD,
TMEM178A, LRRC4C, ZNF800, ZIC1, SEMA4A, PYCR1, FLRT2, SIX1, PRELID2, SPATA6, MSH6, ZNF124, EEFSEC, MYSM1, HMMR, ATP5MG, NEBL, PTPRB, MTCL2, U2AF2, PXDC1, LTBR, RNF14, HEXD, APAF1,
ZNF76, EIF5B, REEP3, CHN1, CLDND2, GAPVD1, HLA-B, CIRBP, OAZ2, IQCH, RAE1, ZNF398, NTS, ZC3H3, EXOC4, ELAVL1, SEZ6, ARAF, SARNP, EMD, ZBED8, OSBPL1A, NSA2, NBN, FAR1,
ZW10, UPK3BL1, CENPA, TXNDC9, RIOX1, TFDP2, RND3, MAPDA, HAUS7, HMGCR, RWDD2A

Decreased expression (112):
- IFI35 (interferon induced protein 35)
- ESYT3 (extended synaptotagmin 3)
- TNN (tenascin N)
- TMEM81 (transmembrane protein 81)
- REM2 (RRAD and GEM like GTPase 2)
- SHTN1 (shootin 1)
- AKT1 (AKT serine/threonine kinase 1)
- OR2B6 (olfactory receptor family 2 subfamily B member 6)
- RORC (RAR related orphan receptor C)
- SLC6A3 (solute carrier family 6 member 3)
- DNAJB13 (DnaJ heat shock protein family (Hsp40) member B13)
- RNF112 (ring finger protein 112)
- NUDT18 (nudix hydrolase 18)
- CRX (cone-rod homeobox)
- OR10A2 (olfactory receptor family 10 subfamily A member 2)
- RHAG (Rh associated glycoprotein)
- IL32 (interleukin 32)
- MOGAT3 (monoacylglycerol O-acyltransferase 3)
- ARHGAP30 (Rho GTPase activating protein 30)
- RAMP3 (receptor activity modifying protein 3)
- DHRS2 (dehydrogenase/reductase 2)
- TMEM184A (transmembrane protein 184A)
- PTAFR (platelet activating factor receptor)
- NRGN (neurogranin)
- SLC28A2 (solute carrier family 28 member 2)
- KLHL1 (kelch like family member 1)
- CXCR5 (C-X-C motif chemokine receptor 5)
- HTR3E (5-hydroxytryptamine receptor 3E)
- FCER1G (Fc epsilon receptor Ig)
- CNR2 (cannabinoid receptor 2)
- CCDC121 (coiled-coil domain containing 121)
- ADGRG1 (adhesion G protein-coupled receptor G1)
- BEAN1 (brain expressed associated with NEDD4 1)
- RIPPLY2 (ripply transcriptional repressor 2)
- LY6H (lymphocyte antigen 6 family member H)
- CATIP (ciliogenesis associated TTC17 interacting protein)
- FMO3 (flavin containing dimethylaniline monoxygenase 3)
- PTPRQ (protein tyrosine phosphatase receptor type Q)
- DCLK2 (doublecortin like kinase 2)
- CCN3 (cellular communication network factor 3)
- PANO1 (proapoptotic nucleolar protein 1)
- IPO13 (importin 13)
- MMP21 (matrix metallopeptidase 21)
- DAAM1 (dishevelled associated activator of morphogenesis 1)
- MFF (mitochondrial fission factor)
- ALPK3 (alpha kinase 3)
- SLC25A13 (solute carrier family 25 member 13)
- PCDHA12 (protocadherin alpha 12)
- EPN1 (epsin 1)
- PPIL1 (peptidylprolyl isomerase like 1)
- ADGRB1 (adhesion G protein-coupled receptor B1)
- TNK1 (tyrosine kinase non receptor 1)
- XPC (XPC complex subunit, DNA damage recognition and repair factor)
- PDZK1 (PDZ domain containing 1)
- ENTREP3 (endosomal transmembrane epsin interactor 3)
- TNFAIP8L2-SCNM1 (TNFAIP8L2-SCNM1 readthrough)
- TSEN2 (tRNA splicing endonuclease subunit 2)
- ITGB1BP2 (integrin subunit beta 1 binding protein 2)
- MTMR3 (myotubularin related protein 3)
- ANXA1 (annexin A1)
- THBS3 (thrombospondin 3)
- DPCD (deleted in primary ciliary dyskinesia homolog (mouse))
- SRBD1 (S1 RNA binding domain 1)
- SPRY3 (sprouty RTK signaling antagonist 3)
- CDK2AP1 (cyclin dependent kinase 2 associated protein 1)
- TYSND1 (trypsin like peroxisomal matrix peptidase 1)
- TIMM23B (translocase of inner mitochondrial membrane 23 homolog B)
- NCOR2 (nuclear receptor corepressor 2)
- TFG (trafficking from ER to golgi regulator)
- TCP10L (t-complex 10 like)
- BTBD6 (BTB domain containing 6)
- COX10 (cytochrome c oxidase assembly factor heme A:farnesyltransferase COX10)
- ZSCAN22 (zinc finger and SCAN domain containing 22)
- MUC1 (mucin 1, cell surface associated)
- ENTPD2 (ectonucleoside triphosphate diphosphohydrolase 2)
- CXCL17 (C-X-C motif chemokine ligand 17)
- DNAJC28 (DnaJ heat shock protein family (Hsp40) member C28)
- ABCA12 (ATP binding cassette subfamily A member 12)
- RCSD1 (RCSD domain containing 1)
- SCX (scleraxis bHLH transcription factor)
- RAB33B (RAB33B, member RAS oncogene family)
- CCDC175 (coiled-coil domain containing 175)
- HIGD1A (HIG1 hypoxia inducible domain family member 1A)
- ZNF136 (zinc finger protein 136)
- XPNPEP3 (X-prolyl aminopeptidase 3)
- RRBP1 (ribosome binding protein 1)
- RIMS4 (regulating synaptic membrane exocytosis 4)
- RPS3A (ribosomal protein S3A)
- SUN1 (Sad1 and UNC84 domain containing 1)
- C4orf51 (chromosome 4 open reading frame 51)
- AIFM2 (AIF family member 2, ferroptosis suppressor)
- DNAJC12 (DnaJ heat shock protein family (Hsp40) member C12)
- NPIPA5 (nuclear pore complex interacting protein family member A5)
- UQCC6 (ubiquinol-cytochrome c reductase complex assembly factor 6)
- FKBP6 (FKBP prolyl isomerase family member 6 (inactive))
- STRA6 (signaling receptor and transporter of retinol STRA6)
- CHST14 (carbohydrate sulfotransferase 14)
- NBPF1 (NBPF member 1)
- PIGB (phosphatidylinositol glycan anchor biosynthesis class B)
- DHCR24 (24-dehydrocholesterol reductase)
- MT2A (metallothionein 2A)
- PNPO (pyridoxamine 5'-phosphate oxidase)
- OAF (out at first homolog)
- SUSD3 (sushi domain containing 3)
- LARS2 (leucyl-tRNA synthetase 2, mitochondrial)
- NPIPB6 (nuclear pore complex interacting protein family member B6)
- SNAP23 (synaptosome associated protein 23)
- KANSL3 (KAT8 regulatory NSL complex subunit 3)
- KRTCAP3 (keratinocyte associated protein 3)
- BCL6 (BCL6 transcription repressor)
- RNF4 (ring finger protein 4)
- LRRC41 (leucine rich repeat containing 41)
